CRCGN014_HEPG2_24H:N16
Homo sapiens, Harmonizome dataset Carcinogenome Chemical Perturbation Carcinogenicity Signatures

acetonitrile 40.4 um perturbation at 24 h in HEPG2 (Carcinogenome)

Set type: small molecule perturbation
Association: gene-small molecule perturbation associations by differential expression of gene following small molecule perturbation
Measurement: gene expression by L1000 assay

Increased expression (25):
ABCC5, MYLK, CDPF1, UBQLN2, GSTZ1, MAP7, GPER1, TIAM1, CHN1, NUDT9, ADGRE5, H2BC12, LPAR2, CEMIP2, MOK, EVL, SATB1, DDX42, IKZF1, PTK2, HEBP1, DIPK1A, CD40, NOL3, BAMBI

Decreased expression (14):
LDHD HERPUD1 TLCD3A FGFR4 GLOD4 RNF167 ZW10 REEP5 STUB1 PSMB10 EGF CLTB SLC7A5 TCTN1
